Panobinostat_SW 1088
Homo sapiens, Harmonizome dataset Tahoe Therapeutics Tahoe 100M Perturbation Atlas

Panobinostat perturbation in SW 1088 cell line (Tahoe Therapeutics)

Set type: drug perturbation
Association: gene-drug perturbation associations by differential expression of gene following drug perturbation
Measurement: gene expression by RNA-seq

Increased expression (100):
- MYH9 (myosin heavy chain 9)
- STC1 (stanniocalcin 1)
- CD44 (CD44 molecule (IN blood group))
- EXT1 (exostosin glycosyltransferase 1)
- PTGS2 (prostaglandin-endoperoxide synthase 2)
- HIF1A (hypoxia inducible factor 1 subunit alpha)
- PABPC1 (poly(A) binding protein cytoplasmic 1)
- EREG (epiregulin)
- CRIM1 (cysteine rich transmembrane BMP regulator 1)
- NAMPT (nicotinamide phosphoribosyltransferase)
- SHB (SH2 domain containing adaptor protein B)
- SDC4 (syndecan 4)
- ATP13A3 (ATPase 13A3)
- EPAS1 (endothelial PAS domain protein 1)
- EIF4G3 (eukaryotic translation initiation factor 4 gamma 3)
- MT1X (metallothionein 1X)
- RALGAPA2 (Ral GTPase activating protein catalytic subunit alpha 2)
- NCAM1 (neural cell adhesion molecule 1)
- ENO1 (enolase 1)
- ZSWIM6 (zinc finger SWIM-type containing 6)
- GLS2 (glutaminase 2)
- ACSL4 (acyl-CoA synthetase long chain family member 4)
- ARMC9 (armadillo repeat containing 9)
- PID1 (phosphotyrosine interaction domain containing 1)
- EXOC6B (exocyst complex component 6B)
- SOD2 (superoxide dismutase 2)
- PLEC (plectin)
- GLIS3 (GLIS family zinc finger 3)
- CXCL8 (C-X-C motif chemokine ligand 8)
- PALLD (palladin, cytoskeletal associated protein)
- TFDP2 (transcription factor Dp-2)
- CTSB (cathepsin B)
- PIK3R3 (phosphoinositide-3-kinase regulatory subunit 3)
- PCNX2 (pecanex 2)
- BICC1 (BicC family RNA binding protein 1)
- SNAPC1 (small nuclear RNA activating complex polypeptide 1)
- NGLY1 (N-glycanase 1)
- MICAL2 (microtubule associated monooxygenase, calponin and LIM domain containing 2)
- AFF1 (ALF transcription elongation factor 1)
- ACSL3 (acyl-CoA synthetase long chain family member 3)
- SYT1 (synaptotagmin 1)
- DPYD (dihydropyrimidine dehydrogenase)
- ARHGAP26 (Rho GTPase activating protein 26)
- RNF216 (ring finger protein 216)
- NEDD4L (NEDD4 like E3 ubiquitin protein ligase)
- TPST1 (tyrosylprotein sulfotransferase 1)
- SMOX (spermine oxidase)
- MPRIP (myosin phosphatase Rho interacting protein)
- ATP6V1A (ATPase H+ transporting V1 subunit A)
- DNM3 (dynamin 3)
- BASP1 (brain abundant membrane attached signal protein 1)
- HIBADH (3-hydroxyisobutyrate dehydrogenase)
- ASCC3 (activating signal cointegrator 1 complex subunit 3)
- DHX29 (DExH-box helicase 29)
- TGFB2 (transforming growth factor beta 2)
- DPYSL2 (dihydropyrimidinase like 2)
- SMAP2 (small ArfGAP2)
- SSBP2 (single stranded DNA binding protein 2)
- CCBE1 (collagen and calcium binding EGF domains 1)
- RAB8B (RAB8B, member RAS oncogene family)
- TIMP2 (TIMP metallopeptidase inhibitor 2)
- UGCG (UDP-glucose ceramide glucosyltransferase)
- MAN1A2 (mannosidase alpha class 1A member 2)
- STC2 (stanniocalcin 2)
- SDK1 (sidekick cell adhesion molecule 1)
- SYNJ2 (synaptojanin 2)
- G3BP1 (G3BP stress granule assembly factor 1)
- DST (dystonin)
- LINGO2 (leucine rich repeat and Ig domain containing 2)
- CAMTA1 (calmodulin binding transcription activator 1)
- NAP1L1 (nucleosome assembly protein 1 like 1)
- HYCC1 (hyccin PI4KA lipid kinase complex subunit 1)
- RPL12 (ribosomal protein L12)
- LYST (lysosomal trafficking regulator)
- CDC42EP3 (CDC42 effector protein 3)
- EML4 (EMAP like 4)
- DCBLD1 (discoidin, CUB and LCCL domain containing 1)
- SND1 (staphylococcal nuclease and tudor domain containing 1)
- ATP2B1 (ATPase plasma membrane Ca2+ transporting 1)
- TMSB4X (thymosin beta 4 X-linked)
- CALM2 (calmodulin 2)
- TNKS2 (tankyrase 2)
- IRF1 (interferon regulatory factor 1)
- TOR1AIP2 (torsin 1A interacting protein 2)
- EVI5 (ecotropic viral integration site 5)
- ZCCHC7 (zinc finger CCHC-type containing 7)
- PLEKHB2 (pleckstrin homology domain containing B2)
- LUZP1 (leucine zipper protein 1)
- BRD2 (bromodomain containing 2)
- RERE (arginine-glutamic acid dipeptide repeats)
- STAU1 (staufen double-stranded RNA binding protein 1)
- SLC39A14 (solute carrier family 39 member 14)
- FOXN3 (forkhead box N3)
- PCNX1 (pecanex 1)
- ARHGAP35 (Rho GTPase activating protein 35)
- ARHGEF12 (Rho guanine nucleotide exchange factor 12)
- SKI (SKI proto-oncogene)
- MIER1 (MIER1 transcriptional regulator)
- RYBP (RING1 and YY1 binding protein)
- CABIN1 (calcineurin binding protein 1)

Decreased expression (100):
- IGFBP3 (insulin like growth factor binding protein 3)
- TGFBI (transforming growth factor beta induced)
- TMSB10 (thymosin beta 10)
- VIM (vimentin)
- GAPDH (glyceraldehyde-3-phosphate dehydrogenase)
- CDH13 (cadherin 13)
- HLA-B (major histocompatibility complex, class I, B)
- LOX (lysyl oxidase)
- HMGA2 (high mobility group AT-hook 2)
- TIMP3 (TIMP metallopeptidase inhibitor 3)
- AHNAK (AHNAK nucleoprotein)
- HSP90B1 (heat shock protein 90 beta family member 1)
- AKAP12 (A-kinase anchoring protein 12)
- ERO1A (endoplasmic reticulum oxidoreductase 1 alpha)
- CADM1 (cell adhesion molecule 1)
- LOXL2 (lysyl oxidase like 2)
- PRSS23 (serine protease 23)
- MYOF (myoferlin)
- ANXA2 (annexin A2)
- HSPA5 (heat shock protein family A (Hsp70) member 5)
- VEGFC (vascular endothelial growth factor C)
- ZC3HAV1 (zinc finger CCCH-type containing, antiviral 1)
- ZNF395 (zinc finger protein 395)
- SEC31A (SEC31 homolog A, COPII component)
- TRA2A (transformer 2 alpha homolog)
- KCNMA1 (potassium calcium-activated channel subfamily M alpha 1)
- SEMA5A (semaphorin 5A)
- RBM39 (RNA binding motif protein 39)
- ZNF292 (zinc finger protein 292)
- MAP1B (microtubule associated protein 1B)
- ERRFI1 (ERBB receptor feedback inhibitor 1)
- TFPI (tissue factor pathway inhibitor)
- NRXN3 (neurexin 3)
- RAB1A (RAB1A, member RAS oncogene family)
- DSCAM (DS cell adhesion molecule)
- ANKIB1 (ankyrin repeat and IBR domain containing 1)
- HIPK2 (homeodomain interacting protein kinase 2)
- B2M (beta-2-microglobulin)
- CAV1 (caveolin 1)
- FTH1 (ferritin heavy chain 1)
- ITGA5 (integrin subunit alpha 5)
- RTN4 (reticulon 4)
- NDRG1 (N-myc downstream regulated 1)
- CALD1 (caldesmon 1)
- COL5A1 (collagen type V alpha 1 chain)
- KMT2E (lysine methyltransferase 2E (inactive))
- F3 (coagulation factor III, tissue factor)
- TENT5A (terminal nucleotidyltransferase 5A)
- TPM4 (tropomyosin 4)
- P4HA1 (prolyl 4-hydroxylase subunit alpha 1)
- MARCKS (myristoylated alanine rich protein kinase C substrate)
- FN1 (fibronectin 1)
- NRP1 (neuropilin 1)
- RPS6KC1 (ribosomal protein S6 kinase C1)
- RABGEF1 (RAB guanine nucleotide exchange factor 1)
- OGA (O-GlcNAcase)
- MAP4 (microtubule associated protein 4)
- MEF2A (myocyte enhancer factor 2A)
- EXOC4 (exocyst complex component 4)
- PMM2 (phosphomannomutase 2)
- AP3B1 (adaptor related protein complex 3 subunit beta 1)
- CAPZA1 (capping actin protein of muscle Z-line subunit alpha 1)
- AKAP9 (A-kinase anchoring protein 9)
- TMEM158 (transmembrane protein 158)
- MON2 (MON2 regulator of endosome-to-Golgi trafficking)
- RICTOR (RPTOR independent companion of MTOR complex 2)
- COL1A2 (collagen type I alpha 2 chain)
- ZEB2 (zinc finger E-box binding homeobox 2)
- FNDC3A (fibronectin type III domain containing 3A)
- ARL6IP1 (ARL6 interacting reticulophagy regulator 1)
- DHRSX (dehydrogenase/reductase X-linked)
- N4BP2L2 (NEDD4 binding protein 2 like 2)
- CDK6 (cyclin dependent kinase 6)
- SERPINE2 (serpin family E member 2)
- IQGAP1 (IQ motif containing GTPase activating protein 1)
- MBD5 (methyl-CpG binding domain protein 5)
- POTEF (POTE ankyrin domain family member F)
- PSD3 (pleckstrin and Sec7 domain containing 3)
- GARS1 (glycyl-tRNA synthetase 1)
- RAB2A (RAB2A, member RAS oncogene family)
- WSB1 (WD repeat and SOCS box containing 1)
- RPL35A (ribosomal protein L35a)
- HDLBP (high density lipoprotein binding protein)
- LGALS1 (galectin 1)
- SCAF11 (SR-related CTD associated factor 11)
- FNDC3B (fibronectin type III domain containing 3B)
- TAGLN2 (transgelin 2)
- LOC112694756 (uncharaterized LOC112694756)
- CANX (calnexin)
- ANKRD12 (ankyrin repeat domain 12)
- HNRNPA2B1 (heterogeneous nuclear ribonucleoprotein A2/B1)
- GNB1 (G protein subunit beta 1)
- GOLGB1 (golgin B1)
- DDX17 (DEAD-box helicase 17)
- COL6A2 (collagen type VI alpha 2 chain)
- TNNC1 (troponin C1, slow skeletal and cardiac type)
- USP34 (ubiquitin specific peptidase 34)
- RAI14 (retinoic acid induced 14)
- LDHA (lactate dehydrogenase A)
- ITCH (itchy E3 ubiquitin protein ligase)
